Cell-essential genes in NUGC-3
Homo sapiens, BioGRID ORCS

Genes with a Scaled Bayesian Factor (BF) greater than 0 were identified as fitness genes (hits) for this cell line in this CRISPR screen. The modified BAGEL analysis computed gene-level BFs by the sgRNAs by averaging them instead of summing them. A 5% FDR threshold was used.

Cells: NUGC-3 (Gastric Adenocarcinoma Cell Line)
Setup: Timecourse, 14 Days
Phenotype: cell proliferation
Library: Human CRISPR Library v.1.1 (CRISPRn, knockout, Cas9)
Format: Pool, negative selection
Genes scored: 17995
Analysis: BAGEL
Hit criterion: Score.1 (Bayes Factor) > 0.0
Study: Behan FM (2019), PMID 30971826

Hits (1724):
YRDC, WEE1, VPS28, VPS25, VCP, UBL5, UBE2M, UBA52, U2AF2, U2AF1, POLR1F, TOP2A, THOC2, TBC1D3F, SUPT5H, SRSF7, SRSF3, SRP54, SRP19, SNRPG, SNRPF, SNRPE, SNRPD3, SNRPD1, SNRPA1,
SMU1, SF3B5, SF3B3, SF3B6, SF1, SEC61A1, SBDS, SARS1, RUVBL2, RSL24D1, RRM1, RPSA, RPS8, RPS7, RPS4X, RPS3, RPS29, RPS28, RPS27A, RPS20, RPS19, RPS18, RPS16, RPS15, RPS14,
RPS12, RPL7A, RPL7, RPL5, RPL37A, RPL36A, RPL34, RPL32, RPL31, RPL30, RPL3, RPL26, RPL23, RPL21, RPL19, RPL18A, RPL17, RPL15, RPL13A, RPL13, RPL12, RPL11, RPAP1, RPA1, RGPD6,
RCC1, RBM14, RANGAP1, RAN, RAD51, PUF60, PSMC6, PSMB6, PSMB4, PSMB3, PSMA7, PSMA6, PSMA5, PSMA3, PRPF38A, PRPF31, PPWD1, PPIA, POLR3B, POLR2F, POLR2C, POLR2B, POLR2A, POLD1, PLK1,
PHB2, PHB1, PFDN6, PCNA, PAFAH1B1, NUTF2, NSF, NPIPA5, NOP16, SNU13, NEDD8, NCBP1, NARS1, NAPG, NAPA, MED6, MED31, MAD2L1, LSM3, LRR1, LONP1, LCE1E, KIF23, KIF11, ISCU,
H2BC15, H2BC7, H2BC3, GTPBP4, GSPT1, GRB2, GPN2, GPN1, GMPS, GINS2, FAU, FAM86B1, ERH, EIF1AX, EGFR, EEF2, ECD, DTL, DHDDS, DBR1, DAD1, CTCF, CSE1L, INTS11, COPS5,
CKAP5, CDK7, CDK1, CDC7, CDC27, CCT6A, BRF2, BCL2L2-PABPN1, BANF1, AURKB, ATP6V1H, ATP6V1A, ATP6V0D1, ATP6V0C, ARL2, ARIH1, ANAPC10, ADSL, ACTL6A, ABCE1, UBTF, MED11, DNM2, POLR2D, RACK1,
ALDOA, CPSF3, ESPL1, CCT8, RRS1, COPB2, PKMYT1, CTDP1, PSMG4, HSPA9, CHAF1B, SUPT16H, RBX1, POLR2H, MARS1, CCNK, WDR75, DDX54, SOD1, UTP4, MAK16, CHMP2A, NCBP2, SMC4, EFTUD2,
CIAO3, PPAN, HNRNPK, ANAPC1, EIF4E, PRMT1, USP39, UBE2I, RPA3, SRBD1, XAB2, TONSL, KAT8, GTF2A2, RPL8, WDR43, NUP93, PPIL2, EIF1, ACTB, RPS23, HNRNPL, DNMT1, NIP7, HAUS6,
XRCC6, CIAO2B, DDB1, RPS21, DDX47, SEC13, SF3A3, RPS11, EIF2B2, PCBP2, CENPK, RPL27A, MFAP1, LSM5, DDX49, PSMD11, BUB3, CCT3, CFAP298, RRN3, PDS5A, EEF1A1, TIMM9, CDC23, RAD51C,
CENPM, ALG2, SPC24, YJU2, ACTR10, LTO1, NAA38, SRSF2, PRELID1, SMC3, DKC1, PSMD6, PSMA2, VARS1, TCP1, LUC7L3, EIF3B, CDC37, PRIM1, COPB1, GTF2B, NAA50, RHEB, H2BC9, CCND1,
CDC16, USP5, SMARCA5, GTF2E2, PSMC3, NUBP1, LSM7, RBM39, MAT2A, POLR3A, DTYMK, RPL10A, ATP6V1C1, SNW1, RSL1D1, TUBGCP4, SNRPD2, SLU7, MYC, CCNA2, RPL36, METTL16, WDR33, SPOUT1, IGBP1,
NOP58, SS18L2, MED20, SSU72, IDH3A, NIFK, TUBA1B, RPS13, PRELID3B, PTPN11, GTF2E1, EIF4A1, DHX9, PSMB5, CLP1, RPS5, PGD, DARS1, EIF5A, SUPT6H, BIRC5, TSR1, SF3B2, CPSF2, ORC6,
CRNKL1, H3C13, DDOST, WDR77, PAK1IP1, INTS9, FARSB, EIF3F, EIF3A, RPL23A, TMED10, RABGGTA, HMGCS1, PWP2, INTS4, HNRNPH1, NAA15, FBXO5, TUBGCP6, TRMT112, DHX15, UXT, RFC5, UBE2N, PSMA1,
MZT1, SRSF1, EIF2B3, KIN, WDHD1, KRR1, SNUPN, DYNC1I2, NEDD1, YARS1, SKA1, RACGAP1, TOMM22, PRPF8, GINS4, ACTR2, POLR2G, TUBG1, SART3, HAUS1, TTC27, SOD2, ELOB, SDAD1, NRF1,
INTS2, RFC4, PMF1, PHAX, LYRM4, PES1, TRAPPC3, NUF2, RPF2, POTEM, SAE1, PSMG2, SNRNP25, PRPF19, DNAJA3, CDC20, EIF2B5, METAP1, MED4, SEC61G, MTREX, GINS1, PPP1R7, EIF4A3, ILF3,
PSMD3, UFD1, CDK9, PRPF4, ATP6V1B2, TRA2B, SKP1, PSMG3, RFC3, MIS12, AP2S1, ALG1, CPOX, MCM6, RPL35A, SNAPC5, LSM4, MAD2L2, RPL18, BMS1, RPP30, HEATR1, NPLOC4, CARS1, ALG1L1P,
EIF3D, EIF2B4, LSM2, DUT, TTC1, EMC7, RPL38, GNL3, IPO11, CINP, RPL28, EIF2S3, ZPR1, KPNB1, SAP30BP, SNAP23, SDE2, MCM2, SSRP1, RRP12, TSR2, NUP160, RBMX, HAUS4, MDN1,
SNAPC2, NOP56, DMAP1, SNRPB2, NCAPG2, GRPEL1, SNF8, DBF4, POLR2L, SUPT4H1, UTP15, KARS1, ELL, NRDE2, POLR2K, TICRR, AARS1, TAF1B, SMC6, MASTL, PRPF38B, SACM1L, GMPPB, U2SURP, CCDC59,
DDX20, EAPP, RBBP4, PPP1R12A, CDT1, COPS2, SLC4A7, UPF1, GOSR2, RFC2, TNPO3, RPL6, EIF3I, TRAPPC8, TP53RK, CNOT3, NAT10, PSMB2, ELOC, H2AC14, SPC25, CEBPZ, EFL1, BRAT1, SLC35B1,
DCTN6, GRWD1, CENPN, KRTAP5-10, CTR9, PSMB7, CDC123, RCL1, ZBTB35, PPP1CA, CMPK1, RPL4, GTF3C1, PMF1-BGLAP, GMNN, RAE1, CCNH, LARS1, EIF6, WDR1, TBCD, NOP10, PDCD7, EXOSC6, RPLP2,
DYNLRB1, UPF2, DHX37, TARS1, HYPK, ELAC2, UBA2, SCFD1, SNRNP27, TANGO6, GUK1, PREB, WDR7, POLR2E, NUDT21, AQR, INTS6, ATP6V1E1, BUD23, MTOR, SENP6, ZNF705D, MCM7, INTS8, ANAPC4,
GEMIN5, CENPW, DDX21, DDX56, H3C14, NUP43, PPP4C, TUT1, LIN52, NUP85, ILF2, RPL7L1, UROD, SNRNP200, YBX1, THOC3, VDAC1, ALG11, HCFC1, TRNT1, FECH, COPA, EXOSC3, PSMD7, MED28,
SNAPC3, DIMT1, CENPC, NUCLEOLIN, SPDL1, PFN1, NUS1, GPI, PPIL4, HSCB, GBF1, RINT1, RIOK1, CHEK1, PSMC1, NAA20, PDCD11, SDHC, CDIPT, LCE2A, MED21, IMP3, UTP20, COPE, FDX2,
TXNL4A, RPS9, RPL14, RABGGTB, PPP1CB, POLR2I, BUD31, ATP6V1G1, ADSS2, ARMC7, TUBB, TAF6, DDX27, GGPS1, TRMT5, EPRS1, RRP9, COPZ1, SMC5, TXNL4B, RRP1, RBM25, VIRMA, GOLGA6A, PRMT5,
XRCC5, TOP3A, ICE1, UBE2D3, WDR18, RRM2, SPCS3, PGAM1, ZNHIT2, NUBP2, AP2M1, RNMT, MEPCE, EIF1AD, MMS19, RPS24, GABPA, RPL27, DHX8, SRRT, WDR73, LSG1, ETF1, PRPF18, RBM17,
WDR70, HAUS2, URI1, CDC26, PSMB1, ABT1, RPA2, RUVBL1, DDX10, PPA1, SGO1, GGTLC2, CRCP, TTC4, RPAP3, CCT2, ANAPC2, DDX41, RHOQ, RTF2, MRPL34, POLR3C, NOL10, DNAAF10, EXOSC9,
GTF3C2, EIF3G, INTS5, ITPK1, MCM5, YEATS4, NCAPG, LAS1L, HDAC3, ALYREF, VMA22, MCRS1, LSM11, RPP14, TUBGCP2, PDRG1, WDR12, CIAO1, H2BC18, ERCC6-PGBD3, NOC2L, TARDBP, VCY, SMC1A, KANSL2,
TIMM10, HAUS3, ZNG1A, RPLP0, PSMA4, SRP68, AAMP, RIOK2, THG1L, OSGEP, RPLP1, SF3A1, PFDN2, CHMP6, POLE2, HINFP, H2BC4, ERCC3, H2BC13, EIF2S1, CDC45, THAP1, ATP5MG, NOPCHAP1, WARS1,
NSA2, PRC1, POTEJ, GFPT1, CDC73, MRPS21, POLR3E, TIMM22, FCF1, ATP1A1, POP5, EXOSC7, UTP25, FARSA, AFG3L2, AMD1, LCE1A, CHERP, FBXW11, MED18, RMP64, TUBGCP3, TELO2, DDX24, VCX2,
PPIAL4G, RPL35, RPL22, H2AC15, RBBP6, NSMCE4A, NOB1, ATP6AP1, POLR3K, TOP1, DHX16, COPS6, RPP21, LLPH, CHAF1A, RASA4, NVL, PSMG1, KIF18A, GNL2, THOC1, SNAPC1, UBE2L3, CFLAR, NSMCE2,
VMA12, USP17L5, THAP5, PABPN1, NPM1, SF3B4, OGT, SYMPK, GARS1, CAPZB, NKAP, SLC7A6OS, ENY2, CLNS1A, UBA1, PSMD14, PSMD2, IFITM3, PPP1R2, EIF2S2, WDR3, PIGY, HAUS8, TRPM7, ARCN1,
GEMIN4, DAP3, ATP6AP2, DYNC1H1, SNRNP70, DHFR, LSM6, WDR82, RNF20, MCPH1, SF3A2, NFS1, TFIP11, ERCC2, ATP6V1D, IMP4, SMNDC1, HAUS7, EEF1B2, TOMM40, DDX51, RPS6, PDPK1, INTS12, STX18,
PRR13, MED30, USP10, NOL6, MRPL10, ABCB7, KCMF1, ISG20L2, POLE, TEX10, BCAS2, RNF113A, PAM16, NGDN, SRSF11, H3C15, SF3B1, TUBA1C, DCTN5, WDR36, DNAJC8, H2AC16, SEC61B, FNTA, EIF3J,
PPP1R11, NCAPH2, SYF2, TXN, MRPS28, PWP1, HNRNPC, TERF1, BCCIP, HAUS5, MLST8, NUDT4, ATP6V0B, ATP2A2, GEMIN6, PGAM4, RNPC3, RPS19BP1, POMP, RAMAC, RFK, PKM, ANKLE2, SDHB, ZCCHC9,
BRIX1, CENPE, RARS1, MYH9, TFDP1, BRF1, MTBP, RNGTT, HUWE1, NOL9, TBCB, AFG2B, TSG101, SRPRA, 729574, GTF2A1, DNM1L, CHCHD4, POP1, CCT7, RPAP2, GEMIN2, PCID2, TTK, INTS13,
BOP1, TSLIG1, DDX18, TMA16, TFRC, SMC2, XRCC3, AATF, INTS7, TCOF1, INTS3, DHFR2, LCE1F, NDC80, YAE1, CLASRP, H3-4, CSNK1A1, NMD3, SLC9B1, NELFCD, NHP2, GPS1, ANAPC5, TRAIP,
INTS1, GTF2F1, MAX, NSL1, DCTN2, LTV1, CDC5L, SNRPB, HSPA8, HMGCR, AHCY, POLA2, POLR1C, CACTIN, RGPD2, KRT81, H2AC17, LAMTOR3, RPF1, DHX38, DEXI, GLRX5, SKIC8, AFG2A, NSMCE1,
DHX36, DSN1, PLRG1, NOC4L, TINF2, SLC7A5, TRRAP, PFAS, TPI1, CDK2, DUXA, ATP6V1F, SDHD, UBB, ASB6, GTF2H4, PYROXD1, DSCC1, SIN3A, PRPF40A, RMI1, SRSF6, HNRNPU, TRAPPC2, TTI1,
BCL2L1, DCTN3, PCBP1, SLC7A1, GNB1, GTF2H2C, NUP155, TAF1C, MRGBP, PELO, PPP1R8, ATXN10, MMS22L, GTF3C5, RRP15, MRPL57, CFAP20, SRP9, HEXIM1, CPSF6, POLD3, SSB, PPP1R10, NAE1, UQCRQ,
STAG2, RPL10, CSTF3, TIMELESS, TPR, ELOF1, GINS3, COX17, UBE2C, RNASEK, UBA3, DLST, SETD1A, POTEG, SRCAP, DDX52, WDR46, HARS1, KRTAP5-1, SLC25A5, RPN2, DDX59, NDUFAB1, BET1, HK2,
PISD, RPS2, KRTAP5-11, UBE2V1, BCLAF1, SSX4, RPS15A, EXOSC4, POLR3F, NAA10, RBMXL1, INCENP, NLE1, SAMM50, MCM3, BACC1, MYBBP1A, ARL4A, ELP1, DDX5, FIP1L1, FKBP1A, NELFB, NDUFB9, TUBGCP5,
XPOT, TTI2, EXOSC2, FAM32A, SRFBP1, EMC3, RMP24, EEF2KMT, PNO1, CDC6, EIF3CL, SMARCE1, PNN, METAP2, TMEM183A, GTF2H1, MNAT1, FOSL1, VPS18, SPRTN, LDHA, EIF3E, CDCA8, NOP53, NSMCE3,
METTL14, POP4, GPN3, TOMM20, OPA1, CCT5, THOC5, CUL3, SHLD2, MCM4, UMPS, RBM19, ZNF207, MT1E, CDK11A, CHMP3, ECT2, TRAPPC11, GEMIN7, PRUNE1, AKIRIN2, PRAC1, GART, THOC7, POLR1H,
ISCA1, ARFRP1, EIF4G2, AGAP7P, H2BC6, MED9, NUP62, USPL1, EIF5, EWSR1, CMIP, MRPL37, RBM8A, PCYT1A, TDP2, CAD, IPPK, COX6B1, SHC1, MED12, RPE, NFYB, MED17, BYSL, CD46,
SHQ1, PTPN23, CTPS1, ZBTB17, POP7, DSCR4, SFPQ, MTRF1L, LETM1, UBA5, OLA1, CDC25B, CYCS, AHCTF1, NACA, TRAPPC5, ZNF730, CTNNBL1, DENR, CCDC86, RNF103-CHMP3, IFNA21, RBBP8, PSMC4, TIMM44,
HMGA1, ZNF407, PMPCA, CCT4, RPL37, SPDYE1, TVP23C-CDRT4, PERP, RPTOR, POLA1, ERVW-1, XRCC2, RNF8, BAK1, VHL, PGGT1B, ATP5F1A, SEH1L, MCM3AP, SYS1, JUNB, E4F1, H2AC20, RGPD1, PLGLB2,
CHMP7, ATP5PO, H2AC6, SRP14, EXOC1, HUS1, NOM1, IDI1, NDUFB3, KNL1, SART1, MRPS14, CNOT7, DDX23, DPY30, GTF3A, SKA2, ADH5, WDR5, ATP2B1, ABCF1, ALG14, TMEM258, BSG, NDUFC2-KCTD14,
RRP7A, TPRKB, CCNYL1, SKA3, TRAPPC1, NOL12, FSAF1, CIAPIN1, UTP11, RTCB, AIRIM, MRPS33, POTED, CRCT1, NDUFA13, BANP, GEMIN8, NRBP1, PAXBP1, MED22, PSMD13, URB1, NCAPH, RBBP5, MAGOH,
DIS3, NCAPD3, GAPDH, EIF3M, EXOSC8, MED26, CIAO2A, POLR1B, POMZP3, LIMS3, MRPL17, POTEI, USP36, RBM42, ZFX, TSEN2, ZRSR2, SLBP, ANAPC11, NUP205, MIS18BP1, NOC3L, IST1, KRTAP9-4, H2AJ,
PMPCB, MRPS5, NOP14, MED14, NUP54, SAP18, KDM8, SNRNP35, RFPL4AL1, DDX46, DNAJC9, ORC3, LARP7, KRTAP9-6, NAA35, COPS8, PSMD4, SMS, ATF4, UBE2NL, PTTG1, PRPF6, KRTAP5-8, BNIP2, COX19,
MRPS25, HIKESHI, TIMM13, NBN, ZNF492, PDSS1, URB2, EBNA1BP2, NUP133, RNF4, MCM10, WDR55, SLC3A2, QARS1, TOR1AIP2, AP1S2, ORC1, COA5, UQCRFS1, LCE2C, RNPS1, NAA25, FAAP24, NUP107, KRTAP4-11,
KRTAP21-1, FXN, ACTG1, PABPC1, WDR25, RPS25, POLR2M, ELP6, IFNL2, MYL12A, DGCR8, EXOSC5, NDE1, GTF2H2, MST1, CCDC38, PRDX3, PGK1, HNRNPM, DAP, AURKA, ZNG1C, CENPA, SPRR1B, CLEC12A,
NUTM2F, PAK2, OTOP1, ESS2, KRABD4, REV3L, NUDC, ZNF335, MT1B, TGS1, EGR2, FOXM1, SHLD1, KRT8, PPP2R1A, GTF3C3, XAGE3, STAMBP, UTP18, SVBP, LCE2D, UQCRH, VPS50, CPSF1, RELA,
ESCO2, EAF1, SLC39A7, ARGLU1, CDC42, DNAJC17, SCG5, RPS10, TIMM29, MED10, ANP32B, RAD17, SVIP, EXOC3, HTATSF1, ATRIP, TCERG1, ZNF85, HNRNPF, MCTS1, H2BC11, PNPT1, RFT1, TAF7, HSPD1,
SCD, CLSPN, RABL2A, GNL3L, RPN1, SLC25A38, SRRM1, ZNF236, LCE2B, PNISR, BNIP3, CUL1, TMX2, ATP5PF, TOPBP1, RBM28, BRD7, KRTAP5-6, WBP1, MRPL22, IARS1, PPIE, PPAN-P2RY11, NUFIP1, YARS2,
COX20, MRPL4, LGALS9, H2BC8, NDUFB7, RANBP2, DDX11, PRAMEF6, ARPP19, MED27, NPAT, NOP9, TAF2, PRDM10, CCDC12, POLD2, PPP1R14B, PELP1, RAD1, EP400, COX7C, LSM10, LIN7C, HOXA9, GAR1,
MRPL36, NDUFA8, AKR1B15, TRIM61, NAA30, LIN9, NDUFA11, COX7B, HEPN1, COX7A2, NIT2, ZNF98, NUP214, TBCA, PROCA1, RBM18, PRPF3, DNAJB6, ANLN, INTS15, BTF3, TRIM37, RBM10, MYBL2, E2F3,
TAF1A, NOLC1, TIPIN, TBL1XR1, DR1, ZNF830, EEF1G, CAND1, FDX1, BARD1, IPO7, GPKOW, CMC1, ELP3, KRTAP19-6, YKT6, UPK3BL1, MTFMT, RRAGA, CCAR1, UQCRC2, GABPB1, PYURF, LAGE3, SUGT1,
TDG, CRIPTO, GGTLC1, EIF5AL1, WNT6, KRTAP12-4, MRPL41, RTF1, EIF4E2, LAMTOR2, SUDS3, PSMD8, DSTN, MEAF6, WAPL, RSPH9, BZW1, PHF5A, BLOC1S6, SUB1, MTHFD1, XRN2, VMA21, MAGED4, POLRMT,
TAF10, BAG4, FMC1-LUC7L2, MEN1, DPH3, RTEL1, PDCD5, POLR1E, PINX1, MIX23, ING3, TPX2, CENPT, PA2G4, NDUFAF2, RILP, PIN4, TFAM, LENG8, ZNF593, FBXO11, STRAP, HSPA5, ZNHIT6, RNF40,
ORC4, UQCRC1, EPB41L5, DHODH, TEX35, TBL3, GOT2, ISY1, TAF1, BRD8, NARS2, ADAT3, HEATR3, ATP5F1D, RPL36AL, CIRSR, POM121C, MPHOSPH10, PSMC2, USP8, ALG13, SPRR2G, ZBTB12, SSX2, GDE1,
FABP5, GFER, PNKP, MRPL14, RAB10, CNTNAP3B, NFYC, PPP4R2, VTI1B, CKAP2, NHLRC2, CCNC, MRPS11, DHPS, ENO1, CACYBP, UBA6, RAD51D, TMSB15A, DDX6, UFC1, SSX1, WBP11, SFTA2, OGDH,
MRPL21, ASCC3, ZNF705G, DNTTIP2, PSMD12, BRPF1, PPRC1, SLMAP, ATP5MGL, MTPAP, YPEL1, COX5A, PTTG2, ANKHD1-EIF4EBP3, TIMM50, ZMYM2, PTBP1, DDX1, UROS, AK6, CLEC18B, PNMA6A, LCE5A, AP1G1, MALL,
YIPF3, FNTB, SYNCRIP, TRAM1L1, RPP40, ZNF320, NTMT1, HSD17B12, THAP12, HIGD2A, AKTIP, MRPL55, HEATR6, SCAP, IGLON5, RBM22, PTMS, ULBP2, ARPC2, ZNF430, FAM25A, DENND10, ZNF141, YY1, KRT86,
ADAM33, RICTOR, ZNF143, FEN1, NOL7, MRPL24, VPS35, AURKAIP1, UBAP1, RFWD3, HSP90AB1, ST3GAL1, KLRC2, MRPS18A, UGP2, SPCS2, PIK3C3, MED7, TAF1D, PARL, INHBE, POM121, MMGT1, ESF1, SEC63,
CWC22, ZC3H8, PRP4K, RHNO1, MRPS10, SDHA, CKS2, KCTD10, DEFB103B, TUBG2, ZNF285, H2AZ1, UTP6, SLC25A3, MTERF3, PPIB, THAP11, APIP, TVP23C, METAP1D, KMT2A, CENPL, SUGP1, JDP2, BLM,
RPL24, MED24, KPNA4, ARID4B, TNPO1, SLX4, SERHL2, GCSH, C12orf75, MFN1, TM2D1, ETS1, ARF4, NDUFAF1, RBL1, SPANXN2, PITRM1, ZNF181, HJURP, CCDC179, TFPI, MAP4K2, CSK, ACACA, GPSM3,
LUC7L2, POLR1G, FAR2, H2BC26, SIGLEC11, MRPL45, WDR74, CSNK2B, PIGC, CTXN1, COIL, MAPRE1, SSX5, CAB39, ARPC4, RNF123, DRD5, SBNO1, INO80, GFM1, F8A3, PTPA, ATP5F1B, VPS13D
